Mycophenolate Mofetil-63 mg/kg in CMC-Rat-Bone marrow-5d
Rattus norvegicus, Enrichr library DrugMatrix

Set type: genes differentially expressed in rat or human cells and tissues after a compound
Resource: https://ntp.niehs.nih.gov/drugmatrix/

Up-regulated or higher (326):
Acaa2, Acta2, Adss2, Auh, Ahcy, Aif1, Alox5ap, Anapc5, Ankrd13c, Anpep, Anxa1, Ap1s2, Arf4, Arfgef1, Arhgdib, Arl6ip5, Arl8b, Arrb2, Atp5f1a, Atp5f1c, Atp5f1d, Atp6ap2, Atp6v1a, B3GNT1, Baz1a,
Bcap31, Bri3, Btbd1, Btf3, Bzw2, C1qa, C1qb, C1qc, C2, C3, Ca3, Calm2, Canx, Cavin2, Cbln2, Ccdc92, Ccl6, Cct2, Ccz1, Cd14, Cd44, Cd47, Cd48, Cd53, Cd63,
Cd74, Cdc42, Cdc50a, Cdh1, Cdk19, Cdv3l1, Ceacam1, Cebpd, Cept1, Cfl1, Cggbp1, Chchd3, Chmp5, Chst12, Clec4a3, Clta, Cma1, Col1a1, Col4a1, Cotl1, Cox5a, Cox7b, Coxfa4l3, Cpa3, Cpne3,
Cr1l, Creld2, Csrp1, Cstb, Ctla2a, Ctsf, Cxcl12, Cycs, Ddx21, Ddx27, Degs1, Dgat2, Dnpep, Dpp7, Dstn, Dync1i2, Eif2s2, Eif4e, Emc10, Erg, Esd, F5, Fabp4, Fbxo9, Fcgrt,
Fcna, Fcnb, Fermt3, Fgl2, Fhl1, Fkbp11, Flna, Fmnl1, G6pd, Gbe1, Gdi2, Ggh, Glul, Gmfg, Gpsm3, Gspt1, HIAT1, Hmgb1, Hmgn1, Hmgn3, Hnrnpa1, Hnrnpk, Hopx, Hp, Hspa5,
Hspa8, Hspe1, Ibsp, Ifngr1, Igfbp5, Ilk, Immt, Inpp5b, Itgb2, Itpa, Jak3, Kcnk6, Kdelr2, Klf6, Pnp, Lamtor2, Laptm5, Lcn2, Lcp1, Lcp2, Ldha, Ldhal1, Lgals1, Lgals3, Lgalsl,
LOC120101643, LOC690109, Lrg1, Lsm5, Lyar, Lypla2, Lyz2, Macroh2a1, Manf, Mgmt, Mgst1, Mif, Morc3, Mrfap1, Mrpl17, Msrb1, Myh9, Nap1l1, Nedd4, Nfe2l2, Cbfb, Nin, Nipsnap3a, Nkg7, Nme1,
Nme2, Nomo1, Npm1, Npy, Oas1k, Ogfrl1, Orai1, Osbpl9, Ostf1, P2rx1, Pcbp1, Pdcd6ip, Pdia3, Pdlim1, Pgam1, Pgk1, Pglyrp1, Pitrm1, Plac8, Plbd1, Plpp5, Pon2, Ppa1, Ppif, Ppp1ca,
Ppp3ca, Prdx1, Prps1, Prr13, Psma4, Psma5, Psma6, Psme2, Ptdss1, Ptpn11, Ptpn18, Pttg1ip, Rab11a, Rab27a, Rab29, Rab38, Rab5if, Rad23b, Ran, Rasa3, Rasgrp2, Rbbp7, Rbis, Rbm39, Rbpms2,
Rheb, Rhog, Rilpl2, Rnasek, Rnaset2, Rnf130, Rnf7, Rnpep, Rpia, Rpl10, Rpl10a, Rpl29, Rpl32, Rps15, Rps20, Rps3a, Rps8, Rpsa, Rreb1, Rsl1d1, RT1-Da, RT1-DMa, RT1-DMb, Runx1, S100a4,
S100a9, Sdcbp, Sdf2l1, Sdf4, Sec11a, Sec11c, Selenof, Selenop, Selp, Septin1, Septin5, Septin9, Sh3bgrl3, Shisa5, Sirt7, Skap2, Slc40a1, Smap2, Snw1, Sod2, Son, Sparc, Spcs3, Spop, Sqor,
Srgn, Ss18, Ssr2, Stard7, Stat3, Stk10, Stt3b, Sub1, Sypl1, Tagln2, Tceal8, Tcp1, Tes, Tgoln2, Tln1, Tmed10, Tmed2, Tmed7, Tmed9, Tmem14c, Tmem176a, Tmem256, Tmem43, Tmem50a, Tnfsf13,
Tpm2, Tpm4, Tram1, Trap1, Tspan3, Txn1, Tyrobp, Uba2, Ubl3, Ugp2, Uqcrc2, Uso1, Usp14, Vdac2, Vdac3, Vma22, Vmp1, Vps29, Vsir, Vwf, Wbp1l, Wdr1, Ywhah, Zfp36l1, Zfp36l2,
Zfp638

Down-regulated or lower (274):
Ppp1r9b Lmo4 Tcp11l2 Dnajc9 Slc16a1 Trak2 RGD1564906 Trim27 Abcb10 Glcci1 Psmd5 Alad Fem1b Slc6a18 Atosb Git2 Rfc1 Selenbp1 Memo1 Ptpn6 Ptpa Tprg1l Mbd3 Puf60 Hipk1
Atad2 Slc30a9 Lrba Numa1 Fmnl3 Gpcpd1 Banf1 H2az2 Btg2 Rgr Sert1 Dhrs11 Supt16h Pecr Rec114 Alox15 Fam174a Use1 Zmat2 Bpgm Ebf1 Cirsr Smad5 Emb Slpi
Phospho1 Tpcn1 Ucp2 LOC120102456 Tcf19 Tmem131l Mki67 Nop53 Stradb Nedd4l Adora3 Ppp1cc Scn4a Clk3 Ypel3 Mgat3 Rnf10 Rps10 Prph Ubl4a Top1 Arf5 Fn3k Serpini2 Zeb1
Cyb5a Urah Tuba1b Rsad2 Creg1 Phf2 Fam117a Asxl1 Srsf5 Dapk1 Psmc4 Gsta2 Mag Dazap1 Cdk1 Txnip Smco4 Fcmr Chd3 Cpeb4 Nup210 Tubb4b Cxxc5 Wbp2 H2ax
Cdr2 Hbs1l Mob2 Guk1 Kel Capn15 LOC366772 Gss Slc4a1 Usp32 Hal Pcna Anp32e Polr2g Inhbe Plcl2 Smox Pip5k1b Tfrc Ndufb8 Ap2m1 Mkrn1 Psme4 Mpst Pik3cd
Isca1 Kgd4 Vps51 Ndel1 Pi4ka Ubqln4 Arl5c Cd37 Dek Ifrd2 Hmgb2 Cdca8 Ypel4 Ctbp1 Sars1 Ccni Bap1 Fth1 Alas2 Wdr45 Ybx3 Tmcc2 Fam89b Pklr Lbr
Abcb6 Gypc Gclm Stmp1 Arl4a Mrps5 Prdx2 Ube2b Blk Dlgap5 Ccna2 Urod Psmd11 Sltm Cmpk2 Cenpt Khk Mpp1 Popdc2 Cdkn2c Ncaph2 Diaph1 Slc3a2 Lyl1 Kat2b
Hrg Xpo7 Carhsp1 Gadd45a Tpt1 Sod1 Kifc1 Rai14 Prf1 Bnip3l Baat Pcsk7 Atp5mc1 Ghdc Gtpbp2 Akt2 Brpf1 Minpp1 Nxt1 Katnbl1 Haus4 Lig1 Fech Tacr1 Stmn1
Furin Pbx3 Ip6k1 Orm1 Pck2 Cyb561a3 Cd36 Rpl23 Als2cl Kcna2 Hmbs Fam111a Pts Ncapd2 Atp6v0b Ptp4a3 Cnppd1 Nptxr Atg101 LOC682398 Kcnn4 Bloc1s2 Med25 Rmnd5a Bcas2
Pabir1 Hk1 Tarbp2 Dennd4b Mylk2 Rpl6 Psmd13 Cdc25b Mgat1 Lig4 Hmga2 Slc7a7 Eef1e1 Cdip1 Dut Maf1 Snx3 Incenp Adprs Dennd5a Faap24 Erp29 Hemgn Racgap1 Mxd3
Pld2 Rps11 Ca2 Nlgn2 Chmp2b Chst10 Pip4k2a H1f0 Prc1 Cnp Dhrs1 Gata1 Bola3 Mybl2 Mmp14 Usp7 Ppp4r3a Rapsn Glod5 Fbxo7 Bach1 Asns Zfand6 Ube2r2
